Silenced gene: AGTRAP
Species: Homo sapiens
Database: CM4AI KOLF21J CRISPRi Gene Perturbation Atlas, Harmonizome

Up-regulated genes (237):
SIGLEC1, DHX57, PRR20G, ROPN1L, C17orf107, IRX5, CAPG, RIPK3, SZRD1, GOLGA6L4, DLAT, KCNU1, SMIM31, GPR19, IRF4, PLA2G4D, EMX2, R3HDM2, WFDC1, FOXQ1, SLC39A5, SOAT2, HABP2, NUDT11, TEX52,
ODC1, DEPP1, TRPV5, CCL3L3, SELP, ANKRD30A, BRCC3, LRRC56, MUC6, CLUL1, NCAN, PSD3, PRLR, EVPL, NAPSA, ITGAD, ZNF662, R3HDM1, ZBTB40, CFAP74, FNDC3B, HMBOX1, COL9A3, SPRR2F, SPINT3,
FAM216B, ANGPTL3, ZCWPW1, SMIM32, FAM240A, PTGER1, IRX1, SPEG, S100A1, PLSCR5, HMGN5, OC90, SMPD1, PRUNE1, MAGED4, EPB42, CCN5, RAB9A, TIMM23, SAG, ZPLD1, ATP6V0D2, FOXS1, CHRNB3, PROC,
HP, SRARP, AGTR1, SP6, MLC1, OR9Q1, C8orf89, NLE1, HRH3, CFAP97D2, LMO1, SPAG8, PPP1R3G, OR52E6, RIMBP3C, ESYT2, ITGB2, USP6, KIF14, CCNO, ERN1, PLCZ1, ENDOU, WNT4, FRAT2,
AMIGO3, FPR1, KCNJ15, SUPT20HL1, NANP, PDCL2, SEMA6A, HCRT, FAM131B, ASGR2, B4GALNT1, PCDHB11, KLHL31, VSIG10L2, LMX1B, EIF3A, DOK7, RAB29, UBE2K, LORICRIN, CIMIP2C, ZNF473, CLDN16, OR2B2, OPN5,
TMPRSS4, SLC39A12, CSRNP3, LOC128125816, LOC124904411, NOTCH2NLB, PIK3R6, KRT80, C20orf144, NOPCHAP1, ADRA1B, WNT16, SCNN1B, GREM2, VAV1, EMX1, PPIL2, KHDC3L, VSX1, MEP1A, PLEKHG2, GET1, JCHAIN, PNRC2, NPY2R,
F2RL1, MINAR2, MORN5, ELP1, GOLGA2, NOX1, EMG1, TSPAN32, RHO, TRIM15, ZNF738, CHRNB2, PDF, SLFN13, GCSAML, TNFRSF13B, BARHL1, TEX13C, LOC107986837, HBA1, TMEM276-ZFTRAF1, IL19, PDE6C, CAMSAP2, CCR8,
VSX2, NRG2, PPP3CB, HDAC7, NEU4, ITGB6, ALDH1A2, PTGES2, ASB4, CERKL, UCN2, RSPH14, C1QTNF9B, GTF2A1L, ABCA8, SOX18, DBH, MARK1, ITPR1, CDH19, CNR2, MMP10, FAM222A, ANXA10, CCDC40,
CLEC3A, CFI, OR2A2, PCDHGB2, LAIR1, TRAF2, DNAL1, PDXDC1, SMYD1, SLC38A3, ULK2, NGB, AKAP10, DYTN, CRYBA1, KCND2, CDKAL1, CST4, UPK3BL2, C10orf67, MOGAT2, RGS8, TSHZ3, DMP1, SEC24C,
CDHR5, HMX3, EBLN1, SLC6A13, MEFV, TOPAZ1, MS4A4E, UMOD, KCNE5, RPRD2, CASQ2, CT55
